Organism: Homo sapiens
Source: Harmonizome dataset Carcinogenome Chemical Perturbation Carcinogenicity Signatures
Set type: small molecule perturbation
Association: gene-small molecule perturbation associations by differential expression of gene following small molecule perturbation
Measurement: gene expression by L1000 assay

Increased expression (27):
- NR1H2 (nuclear receptor subfamily 1 group H member 2)
- UBQLN2 (ubiquilin 2)
- CSK (C-terminal Src kinase)
- AMDHD2 (amidohydrolase domain containing 2)
- ABCC5 (ATP binding cassette subfamily C member 5)
- CIAO3 (cytosolic iron-sulfur assembly component 3)
- HEBP1 (heme binding protein 1)
- MCOLN1 (mucolipin TRP cation channel 1)
- SNAP25 (synaptosome associated protein 25)
- RPL39L (ribosomal protein L39 like)
- STIMATE (STIM activating enhancer)
- E2F2 (E2F transcription factor 2)
- ADRB2 (adrenoceptor beta 2)
- INPP4B (inositol polyphosphate-4-phosphatase type II B)
- STK10 (serine/threonine kinase 10)
- CDK6 (cyclin dependent kinase 6)
- CHN1 (chimerin 1)
- BLMH (bleomycin hydrolase)
- FOXJ3 (forkhead box J3)
- HOXA10 (homeobox A10)
- MEST (mesoderm specific transcript)
- FAM110B (family with sequence similarity 110 member B)
- ZDHHC6 (zDHHC palmitoyltransferase 6)
- STK26 (serine/threonine kinase 26)
- DIPK1A (divergent protein kinase domain 1A)
- CTSF (cathepsin F)
- NLGN4Y (neuroligin 4 Y-linked)

Decreased expression (44):
- LDHD (lactate dehydrogenase D)
- ZNF586 (zinc finger protein 586)
- CCNB2 (cyclin B2)
- SLC5A6 (solute carrier family 5 member 6)
- GTPBP8 (GTP binding protein 8)
- COG7 (component of oligomeric golgi complex 7)
- MRPS2 (mitochondrial ribosomal protein S2)
- ATP6V1D (ATPase H+ transporting V1 subunit D)
- DNAJA3 (DnaJ heat shock protein family (Hsp40) member A3)
- BNIP3L (BCL2 interacting protein 3 like)
- FABP5 (fatty acid binding protein 5)
- GDF15 (growth differentiation factor 15)
- DDIT4 (DNA damage inducible transcript 4)
- SLC35F2 (solute carrier family 35 member F2)
- PEG10 (paternally expressed 10)
- PSMB10 (proteasome 20S subunit beta 10)
- ST6GALNAC2 (ST6 N-acetylgalactosaminide alpha-2,6-sialyltransferase 2)
- ZMIZ1 (zinc finger MIZ-type containing 1)
- SLC7A5 (solute carrier family 7 member 5)
- OXA1L (OXA1L mitochondrial inner membrane insertase)
- BNIP3 (BCL2 interacting protein 3)
- PLK1 (polo like kinase 1)
- IARS2 (isoleucyl-tRNA synthetase 2, mitochondrial)
- ALDOC (aldolase, fructose-bisphosphate C)
- KDM3A (lysine demethylase 3A)
- PRPF4 (pre-mRNA splicing tri-snRNP complex factor PRPF4)
- HMGCS1 (3-hydroxy-3-methylglutaryl-CoA synthase 1)
- P4HA2 (prolyl 4-hydroxylase subunit alpha 2)
- ZIM3 (zinc finger imprinted 3)
- ZNF134 (zinc finger protein 134)
- RBMS3 (RNA binding motif single stranded interacting protein 3)
- TUBB6 (tubulin beta 6 class V)
- VPS35L (VPS35 endosomal protein sorting factor like)
- CASP7 (caspase 7)
- COQ9 (coenzyme Q9)
- EDEM1 (ER degradation enhancing alpha-mannosidase like protein 1)
- NPIPA6 (nuclear pore complex interacting protein family, member A6)
- ZNF764 (zinc finger protein 764)
- NIPSNAP2 (nipsnap homolog 2)
- ZNF652 (zinc finger protein 652)
- ZNF551 (zinc finger protein 551)
- RAI14 (retinoic acid induced 14)
- NOTCH2NLB (notch 2 N-terminal like B)
- ZNF211 (zinc finger protein 211)

Gene list: CRCGN012_HEPG2_24H:L01
l-ascorbic acid 40.0 um perturbation at 24 h in HEPG2 (Carcinogenome)
